ADRA2C knockdown 96h HEPG2
Homo sapiens, Enrichr library L1000 Kinase and GPCR Perturbations

Set type: genes differentially expressed after knockdown, knockout, mutation or overexpression of the named gene
Resource: https://clue.io/

Up-regulated or higher (300):
IFNW1, HCN4, TSKS, PSMB2, STRN4, STX6, ETV6, FAM20B, ZNF335, A2M, HCG9, GHSR, MAML3, OCM2, SIGLEC7, ZNF221, AIPL1, NR3C1, NPFF, GPR75, CACNA1E, RFX3, CACNG1, SHANK1, BACH1,
RBM26, OR7A17, GPR32, CCDC82, SLC38A1, EPHA5, GCNT4, SLC26A1, SLC9A7, DCAF1, RBM12, APAF1, IL12RB1, GPR3, PTGDR2, GNL3L, CCT8L2, YIPF4, ARSD, IL18RAP, KIF17, N4BP3, KCNA10, RNF41, KLF17P1,
POU6F1, PKDREJ, CROCCP3, CAMK2N1, TAF1, MYH13, PRX, PPP1R37, WRNIP1, HTR7, OR2F1, TRMT44, PF4V1, NR5A1, HRH4, CSDE1, PMFBP1, LOC145678, ZNF550, LOC100506935, MEGF6, FRMD1, AGRP, UTP25, YJU2B,
IKZF1, GJC2, ELK4, ZBTB7A, NEU2, OR10J1, LOC100131510, GPT, VPS53, IRGC, USP49, MTAP, FFAR3, UBXN1, RAD52, STK3, VEZT, NTN3, RPS3A, LRIT1, PAX4, FKBP4, INSR, RS1, NFATC4,
KRT19P2, KLF9, MINDY2, SAA3P, HLA-DOA, FLJ21369, PRO2964, CSF3, SLC66A3, RASGRP2, SYN3, ELP6, ACTL7A, TIMP1, TBX6, ALX3, LOC157562, PHKG2, RUNX1, NPY2R, ULK4, LMBR1L, PCDH1, NDUFAF5, APBB2,
OR7E19P, RIPPLY3, TAPT1, ERN1, GPATCH2L, HOXD12, SMC5, RBMXL2, TRBV10-2, AKAP4, CEACAM3, TNR, HCG4B, KRT37, LIMK1, DEDD, DYM, OTUD7B, RASAL2, SNX16, KDM6B, ZNF460, MYNN, ADCYAP1R1, SLC1A7,
HUNK, PBRM1, IL1B, ZC3H7B, LOC441204, DTX3, OR3A2, SLC19A4P, CST8, KCNJ14, INE1, MASP1, DGCR6L, NF1, KIR3DX1, HRH2, DSTYK, SCAND2P, KLHL35, OSGIN2, PRDM16, GRM6, ZNF224, NCLN, DRICH1,
LOC100288594, LYN, GON4L, ZER1, TBXA2R, OSBPL7, ADORA1, NGB, CNGB1, DLGAP2, GNL1, GDF11, IL9R, LOC100130741, GHRH, ATG12, ANXA2, CRHR1, ARHGDIG, ZNF154, SPON2, TEX13A, LILRP2, PDGFB, MIER2,
CHRNA4, PCNX1, MED31, H3-4, SLC14A2, MILR1, LATS1, P2RX2, FASLG, BLK, CDK13, POFUT2, ZNF234, PPARD, CYP2A7P1, POLR2J4, DCAF13, PSG11, TMPRSS5, GCM1, RPL35A, PVT1, APC2, ZFR2, KRT8,
OR1F2P, TRD, RPS12, LCOR, DCUN1D2, RECK, TNXB, SOS2, ADRA2B, MAU2, TPT1P8, CSF1, UBE2K, BRD1, H1-1, SPIDR, CSF2, HMHB1, RGS2, PCDHA5, OR2J2, AFF3, FAM182A, SLC7A4, HS3ST3B1,
PSG1, OCLM, ADAM18, SCGB1D2, NOVA2, TAF6L, ODAD2, BMP3, IFNA10, TBX5, YES1, RPL7, KISS1, NUP50, PRO2012, NCKAP1, USP34, SOX1, POM121L2, RLBP1, URB1, DDR1-DT, C8ORF60, GBX1, HUS1,
CDX4, ZZEF1, GNAT1, NACA2, RPS14, FAM204A, BTN2A3P, XIAP, CFAP74, TAF4B, RPL23A, MAN1A2, LLPH, GNL3LP1, VWA7, KRT23, PEG10, FAM182B, SYT12, H2AC18, GUCY2F, ADGRG3, CABP2, ZXDB, GSG1

Down-regulated or lower (300):
SLC35F6, KIF25-AS1, CHST3, IKBKG, DPAGT1, TTC4, GMPR2, RPLP0, DCAF11, WASHC3, TPGS2, CLCN5, LGI2, ACSF2, LRRC61, CFAP44, KIF24, PFN1, MDC1, PCBD1, HDAC6, BTD, C11orf24, MDH1, MVK,
UBE2Z, RWDD2A, FAM32A, HSD17B10, WDR59, H2BC3, CLN3, COG2, TTLL3, FLOT2, GTF2E1, PLCG1, POLDIP2, CLCNKB, FOXD2, RITA1, RPS27, CLUHP3, GBF1, PGP, ANKRD55, FBXL15, VIPAS39, EFCAB11, SLC25A10,
HSPB1, CASR, COX10, DNAH2, CCDC51, H2BC10, HACL2, MICU1, ASTE1, SLC25A6, TUBG2, RRAGA, TCTN3, SUPT20H, PKMYT1, ICMT, KYAT1, HLA-DRB6, LAP3, OXA1L, HR, BRSK2, NUDT18, H2AX, SIRT5,
BTN1A1, ACBD4, MSH3, YIF1B, GSTZ1, GIPR, PAFAH1B2, BFSP2, SLC26A6, LGALS13, MKRN3, MKS1, TPI1, CCDC87, H2BC9, CHERP, TMEM212, S100A4, APEX1, DXO, GM2A, PRORP, RIN1, RHOBTB2, NIPSNAP1,
VPS39, CNNM3, OGG1, FGF17, IFT25, DAG1, DNAJB12, ING2, GRM8, TUBGCP4, PKP4, IRS4, IDH1, HTR6, NECTIN1, FANCA, WSCD2, C1orf50, MGAT3, GINS3, STXBP5L, POLDIP3, PFKFB4, CENPS, NOL12,
STRADA, TAGLN, CCN2, TINF2, EPOR, TRADD, TIMELESS, NFX1, PLPPR2, TES, EPHA1, SLC12A4, LRRC37BP1, DALRD3, CARD14, TRAIP, SCAP, AIP, IL21R, NFYC, EEF2KMT, RECQL5, ETFB, BLVRA, GFRA2,
SNW1, RAB3D, PGAP2, RPUSD2, CDS1, LRRC23, CYB561D2, MCF2L-AS1, ZC2HC1C, HIGD2A, TFEC, TOP3A, CEACAM4, MAPK7, TADA3, BMP1, ALLC, BAIAP2L2, GALK2, BNIP1, LRRC75B, CDC6, CACNG4, NDUFA1, LRRC20,
VCP, OXSR1, TMEM177, KTN1, RAN, THTPA, RNF40, RNF113A, FOXN1, HOXC13, EXD3, FAM86B1, TTC23, MED7, UBE2D4, TEFM, SDF2, NAGLU, ERBB2, FANCC, SUMO2, AURKA, EXOC7, UNC119, IGHG1,
NAT9, HEPH, GDF15, YLPM1, FRS3, FOXRED2, SLC5A5, EXD2, H2BC14, FN3KRP, UQCR10, CAMKMT, STX17, FAM86C1P, TTC31, DHRS7B, TYRO3, ERG28, CPS1-IT1, DDX28, RPN1, ATP13A1, DUS2, SEC23IP, HARS2,
INTS15, CLASP2, DOLK, PIWIL2, HPS6, CCDC25, B4GALT4, FNTB, PPP2R5D, FAM120C, MGAT5, FTSJ1, MED8, ABCD4, MIA2, MRM2, BUB1, CLN6, IFT122, SGPL1, EFL1, PTCH1, KEL, HAUS5, TSGA10,
MTNAP1, ASMT, PYCR1, RBBP9, ACOT11, XPNPEP3, E2F1, IFT70A, PLK4, WAS, SCP2, ZNF556, CDC25C, NLRX1, KLHL25, PAGR1, SEMA3B, OGDHL, HAND2, TAFAZZIN, ZNF672, JMJD7, ATXN7L1, CCT5, CABIN1,
C14orf93, CCDC106, SLC29A2, TOE1, MUTYH, ARL1, NVL, TBC1D22A, B4GALT7, AP3B1, WDR55, SLC25A23, BMP8B, HNF1A, TRIM26, ARHGEF10, LDAH, ST8SIA2, SP140, HS1BP3, ANAPC13, APTX, AARSD1, DRG2, ASCL2
